# MCF7 CRIZOTINIB 100NM 24H

Organism: Homo sapiens
Source: Enrichr library Sciplex Drug Perturbation Signatures 2025
Set type: genes differentially expressed after treatment with a drug or compound
Resource: https://jaspar.elixir.no/

Up-regulated or higher (498):
FBXO38, SHROOM3, CEP152, WWP2, CD47, SMG7, WDR45, TTC1, PARD3, IRF2BPL, MAST4, GRN, LMAN2, DOCK5, GOLGA3, JPT1, NRCAM, SLC38A2, UBL4A, CCND1, NUP88, PTEN, ACTN4, MAP3K1, PCED1B,
FBP1, SNX29, AKR1B10, ASAP1, CST3, SSR2, AKAP13, SCCPDH, HEXA, TMEM63B, SLC7A11, ANKRD17, RACK1, MED12, SEMA3E, CRADD, SPNS1, TASOR2, THOC2, PRKCE, SIKE1, WASHC5, NFE2L1, SRSF3, RC3H1,
ITPR2, HERC1, GLCCI1, EEF1A2, TCF3, SUFU, PDIA3, ITGB5, CARM1, SCAF1, RPS5, CASZ1, PPM1E, PHACTR2, CUEDC1, SEPTIN11, CABIN1, ZFP36L1, TAPBP, PDSS2, UBE3D, DDRGK1, SRGAP1, EIF3M, PTPN12,
HOOK2, SYTL2, CERS2, HDGFL3, RPL19, CALCR, TATDN1, HIPK3, ERC2, STRN3, YIPF4, ANP32B, SNRPD2, MTF2, RALGAPA1, S100A13, CYBA, GOLGB1, SPTSSB, PRXL2A, ANK3, SUCO, NT5C2, SEMA3C, UBXN4,
SIPA1L3, ANKRD28, SERBP1, PHLDA2, AAGAB, FAM222B, PPP1R13B, MTMR12, ARHGAP21, CBX5, DAAM1, GOLGA4, UGCG, PARD6B, STRBP, NR2C1, INSIG1, AVL9, PRPF3, KRT18, KMT2A, CAMK2D, MYOF, SLC37A1, LRCH3,
CTNNA1, SARS2, IMMP2L, FOXP1, RPS21, UBE2R2, ASH2L, GRSF1, ZBTB7A, PTPRG, ABCA3, RAB11FIP3, THSD4, DCAF5, PSMB6, TAC4, EMC3, GSK3B, SERP1, TMEM150C, THOC1, FCHO2, AOPEP, AGO3, CEP350,
NUCKS1, RAB14, SQSTM1, TFF1, SRRM1, EMC4, NEMP1, GNA14, UIMC1, ARL15, GAREM1, IER5L, PIGU, NSMAF, ICA1, FNBP4, XIAP, FOXO3, MUC16, NINL, RUNX1, ARHGEF3, SZRD1, CEP104, FOXO1,
CFAP44, BTF3L4, BCAS3, ESRP1, GALNT15, RPS23, HEXD, IGFBP5, DNASE2, CTBP2, SFMBT2, PRKCSH, ROCK1, SETD2, CCT2, NTN1, CDC42SE1, TEAD1, GPATCH2, HUWE1, TSLIG1, RERE, TULP4, KRT8, RPS16,
LRP1B, EEF2, FLNB, FUBP3, UBE2E2, UPF3B, SQLE, ATP2B1, ARRDC3, CUL2, UGDH, DNAJC3, ZNRF2, ENOSF1, ARFGEF2, CXXC5, SNRNP200, MYH14, SULT2B1, HOMER2, MLPH, ERBB3, PIGX, THRB, RAB11FIP1,
MACROD2, CDK8, RPS13, RPS20, TOM1L2, CUX1, CDK13, EIF4G3, NIN, SGMS1, PHYKPL, XBP1, GIGYF2, GSE1, PHLPP1, SYNJ1, PTTG1IP, MRPS21, PTGES2, CCSER1, LY6E, CORO1B, ATP5F1A, CSDE1, TNFRSF21,
DNAJC22, EXPH5, TOR1A, CA4, GREB1, THOC7, FGF12, GLG1, RNF24, DHX32, TMEM164, TRIO, CREBZF, MPP2, MAGI3, NONO, GLRA3, GPC6, CUTA, TIAM1, CACNG4, CKS2, ADAM17, SF3B6, SULF2,
NBEA, FBXL17, DNM2, PTPRK, RRBP1, ARPP19, BRD3, ABCC3, SLC12A2, TOGARAM1, AP2M1, TACC1, SPINT2, MYO5C, CTSD, UBR5, FLOT1, TCF7L2, COG5, ARID4B, AREG, CREBRF, MRPL4, ANKRD26, EDA,
PROC, MYO18A, MTCL2, CACNA1D, ZBTB4, POLR1A, PKM, SCD, CREB1, TMEM87B, UGGT1, KPNA1, NSD3, TANC2, CCNI, NPDC1, OCIAD1, LDAH, PHB1, TNFRSF10B, DDB2, NCEH1, ITGAV, KHDRBS1, KPNB1,
CBX1, POMP, DHCR7, PFKFB3, ZMYM4, MXD1, INTS7, SREBF2, CDK12, CAMSAP2, CD99L2, NF1, TRERF1, ATRN, TRPC4AP, REXO2, NEK8, NPC1, HRNR, ABHD2, GREB1L, HELZ, MED29, MAPKAP1, NUBPL,
CPT2, DTNA, MAP3K3, ARID2, RBMS1, ACTR2, VPS13B, SMYD3, CCT3, YY1AP1, REST, NAA35, NRP1, HNRNPU, R3HDM2, DZIP3, GINM1, MMS19, OS9, RABIF, DOK7, KPNA4, HSPA8, PSMA5, CDSN,
ZDHHC14, FOXK1, ERBB4, PSD3, PAWR, CCZ1B, WDR75, PSMD2, RALGAPB, EGR3, ATXN2, IGFBP4, DNAJC13, MTUS1, COG7, SH3RF1, ALCAM, SCUBE2, PPM1B, MOGS, MEGF9, RPL27, GATA3, CELF1, PBRM1,
VAV3, NCOA4, TAGLN2, PTPRE, INPP4B, DDX49, PPM1H, TMSB10, COXFA4, PAFAH1B1, SHC4, LURAP1L, DDX24, DENND1A, PCSK7, YIPF5, TBC1D5, NEMF, EGLN1, TMBIM6, QRICH1, ZMIZ2, DCTN2, NPAS2, TSTD2,
FUCA2, SUGP2, OSBPL9, DNMBP, ZNF43, IDE, STARD10, PFDN4, ZNF292, SSR1, ARL8B, DFFA, MED13L, RANGAP1, ARF1, MRPL13, TULP3, METTL16, TBC1D10A, LANCL2, WASHC3, IQGAP1, PTPN6, SS18L1, RSL24D1,
NUP210L, CAPN8, PIAS1, SNX24, SPDEF, BCL2L13, ATOSA, EPCAM, PSMD12, RGS6, ZNF217, ZFAND3, FLNA, PLOD2, SPTLC2, GMDS, MDN1, PHPT1, TNFAIP8, NHS, CERS4, GRB2, IP6K2, TPT1, BTBD3,
PPP2R5A, ZBTB1, CDKAL1, LTBP1, SPTBN1, M6PR, SECISBP2, RPS24, CHORDC1, RPL18, SORT1, CERCAM, WWP1, UNC13D, IQANK1, SMG1, PHF3, FAF1, TOP6BL, CCDC170, RSF1, ARFIP1, SLC6A4

Down-regulated or lower (499):
SPINT1, MMAB, TMX1, EML4, FANCA, CTPS2, MYL6, TYW1B, TNKS2, SLC11A2, PGR, BRIP1, RPL12, MAN1A2, CSRP1, POU2F1, FLOT2, HECTD4, LARP1, TAOK1, BICRAL, PITPNC1, LCOR, MBD5, WSB1,
COX6C, UBR3, BCL2, RPL35, MAU2, SNX4, EVL, SIN3A, TCF25, H3-3B, PLXDC2, PUM2, SLC38A1, SCARB1, YWHAB, NT5C3A, VAPB, ENPEP, ARHGAP24, OSBPL10, LRPPRC, DYRK1A, CFDP1, SNX6, NR3C1,
POLR2A, FAM13B, ATP6V0E1, PACS1, RPL21, NMD3, ENO1, CEP128, KIF5B, STX6, COX5A, TRIM56, MARCHF6, CREBBP, KMT2C, EP300, RPL36A, ELOVL6, LMNA, LRIG1, RPRD1A, PARP14, GRHL2, WASF2, SETD5,
ANKRD50, PICALM, CAMKK2, GTF3C2, CNKSR3, CHD7, THBS1, RPL37, ADCY8, XPO4, SYT10, MGMT, GAPVD1, RPSA, MIS18BP1, MALRD1, RHOBTB3, PTK2, ST3GAL1, RPL14, SMC4, ZMYND8, CLSTN1, CHN1, USP13,
ATXN1, PKP4, CTNND2, BLTP3B, KIF1B, DCLRE1C, ZNF106, FRYL, E2F3, RNF168, OGDH, RASSF8, MACROH2A1, FMN1, ZSWIM5, GNGT1, TOP1, DDX39B, UBE2E3, PRRC2B, TLK2, CDCA4, HMGN1, ARF4, ITPRID2,
ABCA5, RLF, TRA2A, RALY, GNPDA1, COX7A2, MDM2, RPS4X, XRCC5, FGD4, MAPK1, KNL1, SMCHD1, ARID1B, HSP90AB1, NHSL1, LOC102724023, DSG2, PDZRN3, RBM6, RAB33B, EIF1AX, GON4L, AGR2, TRIM44,
GPRC5A, EZR, DAGLB, CNOT4, CAPZA1, CELSR1, TBK1, VPS41, VWA8, PCNX1, XPOT, LDLR, PHC3, KIAA1671, RBBP8, AKAP10, IFITM3, HSF1, NCAPD2, PTRH2, ECT2, GPHN, VTI1A, HIBCH, SUMF1,
LEPROT, ATAD2, RPS2, MACF1, TASP1, ZMYND11, ELF2, ESR1, SASH1, NLK, SPOPL, STK10, DYNC2I2, FBXL20, DIAPH1, FZR1, PPP1R12A, SLC24A3, EMSY, ZSWIM6, ATP1B1, IREB2, ATXN7, CCNF, WWC1,
MYO9A, RNPS1, DENR, CCDC47, NSMCE2, PPP3CA, SLC4A10, POLDIP3, WASL, ISG15, RPL36, TET2, EXOC6B, RIOK3, REX1BD, BRCA1, CLEC16A, DPY30, ECE1, IWS1, RIGI, RAB7A, CASP8AP2, RPS3, SPG21,
ZC3H13, MBOAT1, DOP1B, NCOA3, GFRA1, POLE2, RSL1D1, ACTG1, PUS7, ATP2A2, JUP, ZC3HAV1, USP32, ABHD12, TOP3A, COX8A, RPS9, FRMD5, GLYR1, MYO16, RPL10A, ETF1, TAF3, CBX3, SLC39A6,
IVD, PATJ, ELOF1, PRKDC, SLF2, S100A10, RABL6, MECP2, OAZ1, UBA1, UBE3A, SMARCA4, FGF13, FAM177A1, CD58, H2AZ1, NBEAL1, RPS6KB1, NCOA2, AK1, RNASE3, SPG7, RPS8, ACTR3C, BTBD9,
MAPK14, NVL, SYNE2, TMSB4X, SDK1, COPE, MYO6, HID1, DNAJC1, NCKAP5, EPS8, SF1, ECPAS, EIF2AK1, HECW2, ACAP2, STAT1, USP36, DAG1, SLC7A1, NECAB1, RNF115, TNRC6A, HACD2, TMTC3,
ARHGAP35, RNF216, CA12, SCAF4, ADARB1, UQCRQ, ANKRD11, RPS14, MAP4K4, SACK1B, MYO9B, ADIPOR2, CAMKMT, TPD52L1, LRP11, TTLL10, EVI5, PIP5K1A, GPATCH8, ACBD6, UBB, PIP4K2A, NOS1AP, RMND1, DTNB,
PRKD2, ZMIZ1, VCL, RAB10, TPR, HSPA4, RTN4RL1, AFG3L2, RTN3, TPM4, GPAA1, SLCO3A1, RAB22A, TRIM37, PRR11, SPAG9, PTPRS, LPP, ZNF148, IFI6, GMPS, CNOT8, RPS11, NFATC3, PSEN1,
ZNF107, TRPS1, CLU, OPA3, PAICS, CLPTM1, RPRD2, ZC3H8, PABPC1, MBNL1, GNAS, RECQL5, DARS2, CDC123, ACTN1, PPDPF, SIPA1L1, RPS6, BCAS4, MAP4, PRPF40A, RALGAPA2, FKBP3, YWHAZ, RPLP0,
USP8, EHBP1, AGO2, DOCK1, TJP1, NAP1L1, CLASP1, TBC1D15, LGALS3, SERGEF, CENPP, KDM2B, ADI1, SCD5, PHF14, TLK1, APRT, DLG1, NCOR2, LATS1, AK8, BBLN, HSPB1, ABCC1, ZNF429,
APBB2, KCNK1, TENM3, SRPK2, FARS2, MON2, AMZ1, CALR, LSM14A, PRRC2A, BRD2, PIEZO1, OSBP, TMED10, NCAPG2, SENP2, ZDHHC12, AHCTF1, WWOX, ITSN2, NEK7, ATP6V1H, EXOC4, MAP4K5, TBL1XR1,
NRIP1, POLA2, PDE8A, NCAM2, LMNB1, SMIM44, MAD1L1, PPP2R3C, RPL13A, CAPZB, PPM1D, CD59, HS3ST3A1, PLAA, DDX6, HIPK2, KAT6B, EIF2AK2, DSTN, SEC24D, ADAMTS19, B4GALT1, NPAS3, IGF1R, ADAM10,
RAB6A, PLCB1, IFI27, MLLT3, CCNY, PTGES3, FANCI, UBTF, ZYG11A, GABPB1, VOPP1, SEC61A1, ARIH1, RNASEH1, MEF2A, HNRNPUL1, SURF4, CDT1, RNGTT, SELENOS, CLTA, MRTFB, CELSR2, RAB31, STXBP3,
BTBD7, APPBP2, PRDM2, ZNFX1, IDH2, HNRNPD, PRLR, ZNF638, MYBL1, KRT19, TLE1, RPL28, RALA, KDM3B, TAF13, TAF4, RPL7A, PPP4R3A, CLIC4, HELZ2, HP1BP3, STC2, RPL11, MKI67
